Gene list: CPC006 VCAP 6H-su11652-10.0
Species: Homo sapiens
Database: Enrichr library LINCS L1000 Chem Pert
Set type: genes differentially expressed after treatment with a drug or compound
Resource: https://clue.io/

Up-regulated or higher (107):
ZNF821 PRPF18 SYK CXCL11 PSORS1C2 ENSA CLU EP400 NEU2 IGHM CXCR5 NPAS1 NR0B1 PIGF CWC25 ATN1 CACNG5 IGFBP1 GNB5 INO80B AKR1C3 MIA2 KCNMA1 NOTCH1 DNAJC9
P2RY2 ZNF83 CDC20 PTGDR ATP2B1 ALOX5AP DSG2 ABCE1 NR0B2 LMO4 BLTP1 DDX28 DNAJC6 CFAP45 CERS4 CIZ1 PRY CACNG4 CD44 NPHP4 TAX1BP1 APOE CLPX PROM1 IFNGR1
NRTN PYY OSBPL7 HBS1L KCND3 ZNF329 CLCN7 AGO2 ANKRA2 CHRDL1 CHD8 CCDC91 CACYBP HIC2 ARHGAP28 XK COPS7B AOX1 BCR CNOT3 CUL4B COL1A1 CBFA2T2 GFAP GTF2H2B
L1CAM CRISP1 JPT2 BATF CA12 CLTA KNL1 GTPBP8 WSB1 ARHGEF18 NPBWR2 ARID5B NAXD DLGAP1 ABL1 DLGAP4 UCP3 NRSN2 COPS8 MAB21L1 LAP3 GPR12 ATXN10 IFI44L HLA-DRA
PATJ XBP1 CASQ2 CEP68 CAPN10 GMNN AQP1

Down-regulated or lower (59):
- ABHD5 (abhydrolase domain containing 5, lysophosphatidic acid acyltransferase)
- ACSBG1 (acyl-CoA synthetase bubblegum family member 1)
- ALDH6A1 (aldehyde dehydrogenase 6 family member A1)
- AMBN (ameloblastin)
- ARF1 (ARF GTPase 1)
- ARL3 (ARF like GTPase 3)
- ARSL (arylsulfatase L)
- ASMT (acetylserotonin O-methyltransferase)
- ATP6V1D (ATPase H+ transporting V1 subunit D)
- ATXN7L1 (ataxin 7 like 1)
- BABAM2 (BRISC and BRCA1 A complex member 2)
- BAHD1 (bromo adjacent homology domain containing 1)
- BCL7A (BAF chromatin remodeling complex subunit BCL7A)
- CDC42EP2 (CDC42 effector protein 2)
- CEP57 (centrosomal protein 57)
- CNNM3 (cyclin and CBS domain divalent metal cation transport mediator 3)
- COPB2 (coat protein complex I subunit beta 2)
- CREBL2 (cAMP responsive element binding protein like 2)
- CSPG4 (chondroitin sulfate proteoglycan 4)
- DAXX (death domain associated protein)
- DLGAP1 (DLG associated protein 1)
- DNAH3 (dynein axonemal heavy chain 3)
- EFEMP2 (EGF-like fibulin extracellular matrix protein 2)
- EIF3G (eukaryotic translation initiation factor 3 subunit G)
- EPHB1 (EPH receptor B1)
- EXTL3 (exostosin like glycosyltransferase 3)
- FAM135A (family with sequence similarity 135 member A)
- FGFR2 (fibroblast growth factor receptor 2)
- FKBP4 (FKBP prolyl isomerase 4)
- FPR3 (formyl peptide receptor 3)
- GABBR1 (gamma-aminobutyric acid type B receptor subunit 1)
- GABRE (gamma-aminobutyric acid type A receptor subunit epsilon)
- GCAT (glycine C-acetyltransferase)
- GCNT3 (glucosaminyl (N-acetyl) transferase 3, mucin type)
- GDI2 (GDP dissociation inhibitor 2)
- GFER (growth factor, augmenter of liver regeneration)
- GM2A (ganglioside GM2 activator)
- GOLGA7 (golgin A7)
- GPHN (gephyrin)
- HEMK1 (HemK methyltransferase 1, mitochondrial release factors N(5)-glutamine)
- HNRNPH2 (heterogeneous nuclear ribonucleoprotein H2)
- HRK (harakiri, BCL2 interacting protein)
- HS3ST1 (heparan sulfate-glucosamine 3-sulfotransferase 1)
- HSP90AB1 (heat shock protein 90 alpha family class B member 1)
- ICAM3 (intercellular adhesion molecule 3)
- KDSR (3-ketodihydrosphingosine reductase)
- LIPA (lipase A, lysosomal acid type)
- LPGAT1 (lysophosphatidylglycerol acyltransferase 1)
- LYRM1 (LYR motif containing 1)
- NPC1 (NPC intracellular cholesterol transporter 1)
- NRAS (NRAS proto-oncogene, GTPase)
- NUCB2 (nucleobindin 2)
- PCM1 (pericentriolar material 1)
- PFKL (phosphofructokinase, liver type)
- PIP4K2B (phosphatidylinositol-5-phosphate 4-kinase type 2 beta)
- PSMG1 (proteasome assembly chaperone 1)
- SESN1 (sestrin 1)
- SMNDC1 (survival motor neuron domain containing 1)
- VAT1 (vesicle amine transport 1)
